# SYK knockdown human GSE54065 sample 1960

Organism: Homo sapiens
Source: Enrichr library Gene Perturbations from GEO
Set type: genes differentially expressed after knockdown, knockout, mutation or overexpression of the named gene
Resource: http://www.ncbi.nlm.nih.gov/geo/

Up-regulated or higher (272):
ACTR10, ACTR3, ADA2, AIF1, ALDH9A1, ALOX5AP, ANXA1, ANXA2, ANXA5, AP3S1, APEX1, APLP2, ARHGAP15, ARHGDIB, ARL6IP5, ARPC3, ATP5F1B, ATP5F1E, ATP5MC2, ATP5ME, ATP5MG, ATP5PD, ATP6V0D1, ATP6V1F, ATP6V1G1,
ATRAID, B2M, BEX1, BZW2, CAP1, CAPG, CAPN2, CAT, CCNB1IP1, CCNG1, CCNI, CD164, CD48, CD63, CD70, CES1, CFD, CHMP2A, CLIC1, CORO1A, COX5B, COX6B1, COX6C, CSTA, CSTB,
CTSA, CTSG, CX3CR1, DDX1, DECR1, DOCK2, DPYSL2, DRAM1, DRG1, DYNLRB1, DYNLT1, EEF1B2, EEF1DP1, EEF1G, EEF2, EID1, EIF3D, EIF3G, EIF3H, EIF4A2, EIF4B, ELANE, EPB41L3, EVI2A, EVI2B,
FTH1, FUCA1, GABARAP, GDI2, GHITM, GLIPR1, GLO1, GMFG, GSN, GSTO1, H2BC12, HADHB, HCLS1, HERC2P2, HEXB, HLA-A, HLA-B, HLA-C, HNRNPA3, HSBP1, HSD17B10, IDH1, IFI16, IFNGR1, IGBP1,
IMP3, IMPDH2, ITM2B, LAMTOR5, LAPTM4A, LGALS1, LGALS3, LIPA, LMO4, LOC643505, LOC728672, LOC732160, LPXN, LST1, LTA4H, LY86, M6PR, MAN2B1, MDH1, METTL9, MFSD1, MGST3, MORF4, MORF4L1, MORF4L2,
MT1E, MT1X, MT2A, MYL6, NAP1L1, NDUFA1, NDUFA2, NDUFA3, NDUFB4, NDUFB5, NDUFC1, NDUFS2, NDUFS3, NDUFS4, NGRN, NOP10, NOP53, NOTCH2NLA, NPY, NSA2, OLA1, OXA1L, PABPC1, PAPSS1, PARK7,
PFDN5, PGD, PI4KAP1, PITPNC1, PLA2G4A, PNP, POLR2J, PRDX1, PSAP, PSMB4, PSMB8, PSMB9, PSMC1, PSMC5, PTGES3, PYGL, QARS, RAB13, RAB1A, RAC1, RHOA, RNASET2, RNH1, RPL10, RPL10A,
RPL11, RPL13, RPL13AP6, RPL14, RPL14P1, RPL15, RPL17, RPL18, RPL24, RPL26P36, RPL27AP6, RPL29, RPL30, RPL31, RPL31P18, RPL35, RPL36, RPL36A, RPL39, RPL5, RPL6, RPL7, RPL7A, RPL8, RPL9,
RPLP0P6, RPS13, RPS14P3, RPS15, RPS17, RPS25, RPS27, RPS27L, RPS3AP5, RPS4X, RPS4XP7, RPS4Y1, RPS5P8, RPS7, RPS8, RSL24D1, RTN4, S100A10, S100A11, S100A4, S100A6, S100A8, S100A9, S100P, SAMSN1,
SDCBP, SERINC1, SH3BGRL, SINHCAF, SLC25A3, SLC25A6, SLC49A3, SMC1B, SMYD3, SNHG32, SNRPB2, SNX3, SPCS1, SRP9, SYNE3, TBCB, TENT5A, TIMP1, TKT, TM9SF2, TMBIM6, TMEM230, TMEM258, TMEM59, TOMM7,
TPK1, TRIM22, TRIM69, TRMT112, TUBA1A, TXNL1, UBC, UCHL3, UFC1, UGP2, UQCR10, UQCR11, UQCRB, UQCRC2, VAMP7, VAPA, VDAC2, VIM, VPS28, WASHC2A, WASHC2C, YWHAZ

Down-regulated or lower (328):
DHRS9 SCD ATP6V0B HMGB2 LOC728900 HNRNPM KPNA2 IARS1 NHP2 MTHFD1 ATP5PF ATP5MC3 CASP8AP2 RPSA2 HSP90AA1 PTMA GNA15 KPNA3 DACH1 CORO1C LSM6 SUZ12P1 ALG5 NPM1 HNRNPR
RPA1 IER2 MRPL18 HDGF EIF1AXP1 SSRP1 RPS29 RPL23A RPL3P7 KPNB1 CNOT7 PEBP1 LITAF PTDSS1 IRF8 CMTM6 H2AZ2 HNRNPA1 DCP2 XPOT LPCAT1 ASS1 MBNL1 PCLAF SLBP
EEF1A1 PDIA6 HMGB1P1 ATF4 ZC3H15 RPS23 BMI1 ALDH2 EIF4A3 RBM39 TFRC GLUL SYNCRIP EIF1 CENPU PLIN3 JARID2 RPL13A LDHB YARS1 TRIP13 TOPBP1 RBBP4 HNRNPA1P50 TYMS
TST DEK RAD21 RPA2 RAB8A ACTB PDLIM1 HMGN1 EGR1 CKS2 CCT3 MSN RAN SLC38A2 FLT3 LAPTM4B NIPA2 PPP2R2A TUBB6 BRD2 RPL18A ACP3 ANXA4 GPX1 DNMT1
SARAF KTN1 RSRC1 SETP4 UBB RACGAP1 GRB2 JUND ARL8B KIF11 ZNF22 SHCBP1 BUB3 OAZ1 ZNF706 H3P6 SRSF2 MRPL35 PLP2 PLAC8 RPS12 MCM10 ENO1 USP1 LMNB1
TDP2 SACM1L TNPO1 MCM4 RPL12 CDC20 MCM2 HNRNPA2B1 RPS18 RPS28P4 TASL EIF4EBP1 HSPE1 CCNB2 POP5 LDHA RPLP0 MCM6 DHX15 MTDH VAMP8 GOLGA8EP H4C3 RRM1 PRIM1
SERBP1 ATAD2 ANP32B PRDX3 KIF14 USP14 GARS1 NAA15 ZFP36L2 PPA1 PTBP1 TFDP1 ERGIC2 HAT1 DLD SLC38A1 GLUD1 PSMA1 FANCI MCM7 CANX SEPHS2 PRICKLE4 NUCKS1 ILF2
SRGN TUBB HMGN2 JTB HSPD1 C1QBP PPIA SCAF11 SNRPG FABP5P2 ELF1 H2AZ1 PTMAP8 HSPA14 ATP1B3 TUBA1C AGPAT5 SRSF1 CDKN1A SUB1 RFC4 LBR PHB2 GNG5 IMPA1
CCNB1 HSPH1 SOCS2 NME1 TUBA1B GAPDH HPRT1 MAPK6 EIF3E GTF3A UBA2 RFC5 PRPF40A MRPL20 NUP153 CHAF1A TOMM20 ANP32E IARS2 SNRPE KIAA0930 DAZAP2 CFL1 NUCB2 SRP72
NOP56 LOC100129361 PRDX6 CCNC HINT1 OSBPL8 LOC730107 MTHFD2 RAB5IF RAD51AP1 NUCLEOLIN EPRS1 CCT2 ZFP36 SLC7A5 HSPA8 NME1-NME2 ITGAL HSP90B1 SYK TMX1 F3 SHLD2 RRM2 DTL
DDX39A ARMC1 CCNA2 MCM3 RPLP2 RPS26P25 CDK1 UTP20 CALM2 STARD7 RPN2 CACYBP TOP1 HSPA9 NUSAP1 UBE2C C19orf53 LYPLA1 CKS1B ZWINT RFC3 GNB1 HMGN3 TPX2 NUTF2
UNG WSB2 MAD2L1 TALDO1 TOP2A HDAC2 CDK4 DUT SRSF3 SMC3 MYC FEN1 TUBB4B LAPTM5 DNAJC9 AZU1 TXNDC5 GINS1 MLEC DDX46 EFR3A PMAIP1 ODC1 SELENOT DDX21
ACTG1 PRTN3 PCNA SATB1 PFN1 MIF RPS27A DDX18 SNRPD2 PSMA3 RPLP1 HERPUD1 HMGB1 CXCR4 LCP1 SLC25A5 UQCRFS1 ARPC2 H3P16 RNF138 YWHAB SAMHD1 PSMA2 HNRNPAB TRMT5
LOC643287 ASPM ELOVL5

Study: GSE54065
